Organism: Homo sapiens
Source: Enrichr library LINCS L1000 Chem Pert
Set type: genes differentially expressed after treatment with a drug or compound
Resource: https://clue.io/

Up-regulated or higher (228):
AASS, ABHD17B, ABHD2, ACO2, ACTG1, ADCY2, ADD3, ADH5, AGO2, AIRIM, AKIRIN2-AS1, AKR1C2, ALDH1L1, ANP32A, AP2S1, APOE, AQP1, ARHGEF15, ARHGEF3, ARID5B, ASRGL1, ATP11B, ATP2B2, ATP2C1, ATXN10,
ATXN2L, BAP1, BBX, BCKDK, BCL6, BFSP2, BMP7, BRD3OS, BTN2A2, C11orf71, C5, CA14, CACNA1B, CACNA1D, CACYBP, CALM1, CALM3, CALU, CAPN10, CAPN7, CASP6, CAT, CAV2, CBLL1, CBX3,
CCDC106, CCDC144A, CCL25, CCR3, CCR9, CCT8, CDC14A, CDC45, CDH3, CDK10, CDK4, CEP76, CERS4, CHAT, CHEK1, CLDN7, CLDND1, CMAS, CMC2, CNKSR1, CNPPD1, COL1A1, COLGALT2, COPS7A, CPD,
CRADD, CRAT, CREB3L1, CRKL, CT62, DAG1, DCAF10, DDX28, DDX31, DICER1, DLEC1, DNASE1L2, DNMT3L, DSTNP2, ECEL1, EDEM3, EHD1, EMC7, ENTREP3, EPB41L3, EPN2, ERBB3, EZH1, FAM131B, FAM168B,
FAM53C, FBXL12, FBXL6, FBXO21, FOXRED2, FSCN1, GATA1, GBX2, GHR, GK, GOLGB1, GPC4, GRIK1, GSTA3, GTF2F1, GTF2H2B, GUCY1B1, GUCY1B2, GULP1, HCRT, HDC, HDGFL3, HIGD1A, HIGD1B, HIGD2A,
HINT1, HLF, HNF4A, HNF4G, HSPH1, IL17RC, IL21R, INVS, JPT2, JUN, KAZALD1, KDM4A, KDM4B, KIF18B, KIF5C, KIRREL1, KRT5, LOXL1, MAIP1, MAP2K2, MARS1, MEIS3P1, MINDY3, MPC2, MPIG6B,
MT1G, MTCL2, MTMR7, NBR1, NCR3, NOP14-AS1, NOSIP, NOTCH1, NR0B1, NR0B2, NUDT7, OAT, PARD3, PAX4, PCLAF, PEX5L, PHKB, PKP3, PLCE1, PLP1, PLS1, PLSCR2, PLXDC1, PLXNA1, PMM2,
PNLIPRP1, PODXL, POLD4, PRKAG2, PROM1, PTK2B, PUDP, PYY, RAB11A, RABL6, RAD50, RAP1GAP, REG1CP, RFPL2, RHOV, RNF34, RTN3, SDHAF3, SH3BP5, SIRT3, SLC22A1, SLC27A3, SLC29A1, SLC30A10, SLC3A2,
SMC1A, SNCA, SORBS3, SOX11, SPACA9, SPPL2B, SQLE, SRGN, SSBP2, STK10, SYK, TAF1A, TAF4, TAX1BP1, TKFC, TLCD3A, TM9SF2, TMEM156, TRIM13, TWF2, UBE2C, VAV3, VEGFA, VWA7, XRCC4,
ZC3H7B, ZNF132, ZNF287

Down-regulated or lower (239):
GABBR2, CENPQ, ERP44, GAP43, ATP2A3, PRKACB, TLE6, CLUL1, CRB1, ARHGAP26, DNASE2, MSRA, ADAM3A, CUL9, CRYBB1, LRRC41, AIF1, PRKCD, APOC1, GSTZ1, GDPD5, FABP6, LHFPL6, CNPY2, DHX16,
ATXN7L1, EVA1B, CCNP, STK38, GUCY1A2, CD53, CTAG2, ALAD, SINHCAF, CRYZ, C14orf93, ARHGAP35, HR44, AP2S1, GABPB1, ANKLE2, MGRN1, CLN3, NTRK2, CPNE6, WIPI1, RPAP1, GABRG2, CDC14A, CCL22,
EIF4B, KIR2DS5, ERG28, CD80, CCDC92, DTNA, LHX1, CIAPIN1, PHKG2, ADAMTS2, TOR1A, CLEC5A, IKBKB, ADAM8, ANK3, GJB4, ZMYM2, CD1A, IKBKE, AKTIP, WNT6, ELAVL4, BLCAP, ACKR1, CES1,
DBI, CIRSR, NIBAN1, APC2, CEP97, AMPD2, FLJ11292, CCR1, FNBP4, ABHD14A, ELAVL1, STAT5B, HSPA1A, CAPN2, ADGRE3, NUP133, NPC1, GPX1, MAPKBP1, PSMD10, ALDH4A1, ACTL7A, WSB1, CHL1, GFI1B,
CLDN18, AP1S1, RAB27A, ARMCX5, CYBA, CAPNS1, CYP1A1, ADAM5, AFF1, AKR1C1, CRYAB, AAK1, CDC27, GRB14, ADRB2, CAPRIN1, FIP1L1, PPP2R5D, YKT6, CTNNA1, CGGBP1, CPNE1, DNTTIP2, ELF4, GATA2,
MEF2C, EFNA4, ANXA13, CCNC, DGKD, ADAMTS7, GPR161, BCAR3, ASMT, RETREG2, TSLIG2, EMC9, CALML5, CDH2, ADGRB1, SEC63, DEGS1, PLA2G4A, CLTB, SLITRK2, DRG1, EGR1, CYB5R4, TXLNA, DOT1L,
CABIN1, DPF2, ARPP19, TENT4A, MISP, ARFIP2, FADS3, ALPK3, C2, GZMK, CASP2, FGF12, EML3, CLOCK, FN1, EFCAB14, BID, TRAM2, AMH, CD55, TMEM242, HTR2C, DACH1, CD47, CD1B,
ID2, MAP3K12, DHRS7B, GNAI1, CAPRIN2, EXOSC4, ABHD11, MASP2, DUSP1, SMAD3, GUK1, ATN1, AGER, CCR10, DICER1, DCLK1, COL1A1, GABPB1-IT1, CMAHP, NRAS, CTTN, AKR7A3, SUGCT, BDH1, CAPN3,
CASKIN2, AHCYL2, ITGB4, FNDC8, ACRV1, CLSTN1, ADK, PRKACA, TARBP1, NRP1, BUB1B, CDC16, TRAPPC6A, BAHD1, ARSJ, FXYD7, DHX32, ATP7A, DNAI1, AMPD1, TDRD3, TGFBR2, CACNG1, ADGRB3, CCNK,
AURKA, CCL18, FOXG1, MSH6, BBLN, PAICS, ATP6V1D, DCAKD, DNM1, AGK, DCAF8, HMGB3P1, GOLGB1, C22orf31

Gene list: CPC006 HT29 24H-importazole-60.0
